Organism: Homo sapiens
Source: Harmonizome dataset Tahoe Therapeutics Tahoe 100M Perturbation Atlas
Set type: drug perturbation
Association: gene-drug perturbation associations by differential expression of gene following drug perturbation
Measurement: gene expression by RNA-seq

Increased expression (100):
IGFBP3, NDRG1, B2M, TPM3, MYH9, RACK1, UBA6, VEGFA, STC2, HSP90AB1, HNRNPA2B1, EEF2, ABI3BP, PPP1R15A, EIF4G1, FLNA, NUP58, FTH1, CEP250, OPTN, KTN1, CALR, MSN, FOSL1, SDHA,
RPL3, ARRDC3, SET, RPS12, SLC2A3, YBX1, SF3B1, RBPJ, SMC1A, MCL1, MIDEAS, DNAJC5, FAM120A, SSRP1, HDGF, CENPF, FNBP4, NCOR2, CPAP, HNRNPA1, FAM219A, GPRC5A, PABPN1, SPTY2D1, VPS72,
SLCO4A1, BRD2, POTEF, AFF1, ATP6AP2, TARDBP, GATA2, HYOU1, PCBP2, RNPS1, PGM3, NUMA1, SEPTIN9, PLEC, SRRM2, CCNL1, ANXA1, SERF2, EHBP1L1, TMF1, ATG3, L1CAM, HUWE1, HNRNPDL, RPS15A,
ITCH, PNN, AKAP12, DTNA, PRRC2A, RBFOX2, STT3A, LENG8, CBX3, AP2M1, TRA2B, PDE10A, TRPC4, LRRC59, GIGYF2, DDIT4, GDI1, SF3B2, SULF1, MLLT10, NFE2L1, ZNF141, RHOA, ESYT2, APLP2

Decreased expression (100):
HLA-B, GAPDH, EXT1, CD44, HSPA5, PHLDB2, FNDC3B, PLOD2, SERPINE1, NAMPT, ANXA2, FTL, AHNAK, TXNRD1, HSP90B1, ASAP1, PALM2AKAP2, TRIO, DCBLD2, NALF1, DLG1, CANX, SMURF2, ACTG1, STAU1,
RBMS3, TPT1, DEK, ELL2, RAD21, PGK1, BASP1, OSMR, HIF1A, GLIS3, IL6ST, ABL2, ERBIN, GNB1, CSE1L, ARFGEF2, SLC25A36, ATP13A3, ARL6IP1, LDHA, KLF7, GNAS, SENP5, HLA-A, MAP1B,
ZNF432, DIAPH3, YWHAB, ANKRD10, BZW1, ARF1, MT2A, CCND1, RAI14, ASPH, MORF4L2, ENO1, RTN4, PLSCR1, FLNB, ARPC2, IARS1, TUBB, NEK7, CDK17, PLCB4, ZBTB20, TMEM263, TSC22D2, NF1,
RAB7A, YWHAZ, CCBE1, ABCA1, COPB1, UBE2V1, TBL1XR1, JMJD1C, MT1X, ETS1, ACTN4, NAP1L1, TAS2R14, RAP1B, ANKLE2, SMAD3, RHOBTB3, SQSTM1, S100A10, STARD13, CMSS1, ZFR, CAVIN1, PSMB7, SMC4

Set: Levobupivacaine (hydrochloride)_J82
Levobupivacaine (hydrochloride) perturbation in J82 cell line (Tahoe Therapeutics)
